Gene list: CPC018 SKB 24H-nsc 3852-10.0
Species: Homo sapiens
Database: Enrichr library LINCS L1000 Chem Pert
Set type: genes differentially expressed after treatment with a drug or compound
Resource: https://clue.io/

Up-regulated or higher (48):
ARF6 LYRM1 BAG3 MELK DICER1 KCNMA1 GLUL DDX4 DYNC1LI1 HUS1 PHGDH URI1 ALDOB ZNF329 ZBTB35 GOLGA1 ADRA1A FN1 ELAC2 HSPH1 GOLGA2 HUNK FOXO1 BRD3OS GYG2
CD93 CCND3 CSF3R HERC6 KNG1 MARS1 KLF9 EPHB2 HFE DVL1 SH3BP5 CANT1 HSP90B1 PTK2B SLC25A14 H2BC12 CYP46A1 LSM14A IGHM DTNA LMX1B UBE2C PRB1

Down-regulated or lower (131):
FNDC3A, FRMPD4, ATP6V0C, ARHGAP25, CCDC25, KIR3DL1, BCLAF1, DCAF8, MEAK7, RAB27A, CHIC2, ERVMER34-1, IKBKB, HBB, HESX1, ALDH4A1, ELAVL1, ACTL8, BAIAP3, ZNHIT3, EIF5A, ARHGAP33, COTL1, NAV2, PIGB,
TIPARP, ERBB2, ATG4A, ISG20, CPNE6, CWC25, DHX29, HAX1, CMPK1, AKT1, NR2F6, BLOC1S1, GNAI2, IFI44L, NUP98, P2RY14, EPRS1, SRC, ATF4, LINC00574, CD52, NPHS1, DTX2, IDH3A, ZNHIT6,
TARBP1, IFNW1, IFT122, ADAM2, ACO2, AASDHPPT, DOT1L, ASAP3, ARMH3, FTSJ1, CD3E, ALDH6A1, CYSLTR2, ZNF79, BCAP29, CAPRIN2, CNOT8, ZNF787, ZNF783, FN3K, ADO, CNOT4, ADAM20, PYGL, NET1,
ACKR4, GNAO1, ETV5, ADI1, ASCC3, IL22RA1, NCKAP1, PPFIBP2, ETAA1, CD33, CRYZ, COMT, CDKN2D, CNOT3, CDC45, DDAH1, FERMT2, GCLC, CD55, IKBKE, NPHS2, AQP4, CEP85, RNMT, CD58,
CSPG4, ZNHIT2, CD320, GRB14, CCDC91, AIMP2, DKC1, H4C4, EFNA4, CCL22, RADX, ABHD5, PPIA, ANGEL2, GAL, GDPD5, FAM182B, TRIM13, SMYD3, CDH6, BLNK, EPB41L1, ACBD3, COPS8, GNAT1,
CHL1, ALPL, P2RY2, MUC1, CDKL3, FXR1
